Screen: Regulators of MYC stability in HEK293-A
Species: Homo sapiens
Database: BioGRID ORCS
Description: Cells were infected with library, grown for 7 days and sorted for low GFP expression, suggesting decreased MYC levels. KO of the hit gene results in decreased MYC.
Cells: HEK293-A (Embryonic Kidney Cell Line)
Setup: Timecourse, 7 Days
Phenotype: protein/peptide accumulation
Library: CRISPRn UPS targeted library (Thoma, 2020) (CRISPRn, knockout, Cas9)
Format: Pool, phenotype screen
Genes scored: 1049
Analysis: EdgeR
Hit criterion: Score.1 (Log2FC) > 0.5 AND Score.2 (RSA) < -0.5
Study: Schukur L (2020), PMID 33208877

Hits (21):
- USP39 (ubiquitin specific peptidase 39): Log2FC 1.09
- PPIL2 (peptidylprolyl isomerase like 2): Log2FC 1.05
- KLHL26 (kelch like family member 26): Log2FC 0.735
- ZBTB17 (zinc finger and BTB domain containing 17): Log2FC 0.703
- DCAF15 (DDB1 and CUL4 associated factor 15): Log2FC 0.65
- ZBTB32 (zinc finger and BTB domain containing 32): Log2FC 0.611
- KCTD15 (potassium channel tetramerization domain containing 15): Log2FC 0.61
- PLD3 (phospholipase D family member 3): Log2FC 0.588
- SHKBP1 (SH3KBP1 binding protein 1): Log2FC 0.585
- BABAM1 (BRISC and BRCA1 A complex member 1): Log2FC 0.578
- FBXL12 (F-box and leucine rich repeat protein 12): Log2FC 0.571
- ADGRE2 (adhesion G protein-coupled receptor E2): Log2FC 0.571
- DMWD (DM1 locus, WD repeat containing): Log2FC 0.562
- MARCHF2: Log2FC 0.559
- PCP2 (Purkinje cell protein 2): Log2FC 0.543
- FBXO46 (F-box protein 46): Log2FC 0.536
- NACC1 (nucleus accumbens associated 1): Log2FC 0.533
- OR7D2 (olfactory receptor family 7 subfamily D member 2): Log2FC 0.529
- RFPL4A (ret finger protein like 4A): Log2FC 0.512
- KCNA7 (potassium voltage-gated channel subfamily A member 7): Log2FC 0.503
- DPF1 (double PHD fingers 1): Log2FC 0.503
